Organism: Homo sapiens
Source: Enrichr library RNA-Seq Disease Gene and Drug Signatures from GEO
Set type: genes differentially expressed between conditions of a GEO RNA-seq study
Resource: http://www.ncbi.nlm.nih.gov/geo/

Up-regulated or higher (496):
AC090094, C6orf62, ARPC1A, GET4, RPS16, RPSA, PFDN5, OAZ1, UCHL1, PTGR1, ZC3HAV1, MYL6, TALDO1, DCAF11, MT-CO1, CBS, ARHGEF17, FKBP8, TMSB10, LARS1, HGS, RPS14, SLC1A5, LTAP1, NHSL3,
RAD21, RPS27A, RPL18, ASNS, MT2A, RPL18A, RPLP1, LSM4, TMBIM6, HMMR, MYL12A, DCAF7, RPS15A, GNB2, IDH2, HSPA1B, RPS7, SLC38A10, SDHC, SSR1, AHNAK, EEF1B2, RPL13A, C12orf57, MAF1,
DAZAP2, MYL12B, BCL9L, HSPA5, RPS23, H2AX, RPS13, CLTA, RPL31, CDK5RAP3, BHMT2, MGAT4B, RPL12, TMED4, S100A11, SNRNP200, RACK1, PSPH, GPAA1, SKP1, HINT1, COPB2, RPS5, TMED10, LAMA5,
TMCO1, MLEC, NACC2, CYB561, PKM, GFPT1, COPG1, IK, ERP29, PDAP1, FAU, UBE2S, FTH1, ATP5PD, CHPF2, RPL36A, BUD23, LY6E, OS9, MZT2B, EDF1, CCNJL, EPHB4, LMAN2, ATP5F1B,
MT1X, CLCN3, TFG, CKS1B, CTNNA1, ERGIC3, MT-ND1, HYOU1, CHMP1B, RPL3, SERTAD2, HAX1, TMED9, PRRC2B, ATP6AP1, RHBDD2, SND1, SUMF2, ATP6V0B, PTTG1, MIF, PPP1R16A, RPL4, LMNA, SEM1,
SSR4, PEA15, TRMT112, PSMD4, MEGF9, ATP6V1E1, TDP2, CLIC1, PPME1, SLC31A1, COX4I1, AKR1C2, RAB6A, RPL26, SYVN1, GIPC1, RPL13, GHITM, PSMA5, BCAP31, CD63, HNRNPUL2-BSCL2, RPL35A, WFS1, RPL10,
RPL11, RPS21, MDH2, PLXNB2, PRELID1, ARL6IP1, PILRB, PPL, RPS18, UBB, BAIAP2L1, LONP1, RPS27, POLR2E, SRP54, GAK, SLC12A7, NACA, CAPNS1, ABHD4, AGPAT2, PYCR1, PHGDH, COX6C, BLVRB,
FDFT1, HDLBP, PPIA, LRP10, CHCHD2, OGA, GANAB, EPN1, NDUFS5, SNF8, RPS28, SEL1L3, RHOC, ITGA3, SRPRA, GABARAPL1, COX8A, AARS1, SPINT1, CTSD, RPL35, MAP2, RPL38, ADCY6, RP11-572P18,
GNAS, LRP5, ATP5MC2, RPL6, TARS1, LAPTM4A, CYC1, PCK2, UQCRQ, IMPA2, SLC1A4, MTHFD2, SELENOS, COXFA4, MTPN, INPPL1, PRDX5, HSP90B1, P2RY6, RTN3, SHMT2, ANXA5, RPL27A, SLC2A4RG, RNF10,
CBX4, RPS3A, CLU, COX6A1, SLC7A5, RPL41, SACK1H, G6PD, EPRS1, RPL24, AC010970, SPINT2, TOMM7, DDOST, WARS1, SSR2, ATF6B, DYNC1H1, GPC1, SREBF2, BASP1, ABHD2, STT3A, LDHB, RPL15,
RPL9, COMMD4, SRGN, RGP1, PFN1, P4HB, RPS3, POLR2A, SOD1, RPS11, KDELR2, SLC50A1, RNF187, CH507-42P11, SH3GLB2, AJUBA, IDI1, RPS6KB2, EPHX1, ARPC1B, ADAM9, UBA52, RPL37A, SELENOH, INTS1,
SERF2, RPS25, CYP4F11, TPD52L2, XPOT, TRIB3, RAB5IF, FTL, CNOT12, EEF1A1, RPLP2, DYNC2I2, CGN, CERS2, MEF2D, ADGRG1, PPDPF, RPS26, YBX1, SEC24C, ALDOA, SLC38A1, NME2, RPL36, GPR107,
HLA-C, ARF4, JTB, ETFB, ARF3, ATP5MF, SPP1, AKR1B1, BRD2, FNBP1L, HNRNPM, SLC25A39, FSCN1, CLPTM1L, MARS1, NUMA1, GBA1, NEDD8, ARFRP1, MTCH1, PRSS23, PIEZO1, CPT1A, RPS6, HDGF,
IDH1, DCAF8, EPCAM, PIP5K1A, FLOT1, EIF3H, LASP1, EEF1G, GRINA, NGRN, SLC26A2, APLP2, STC2, FDPS, TAX1BP1, ZBTB7B, RPL8, SORT1, RPLP0, PLEC, CLIC4, COX7C, NDUFS6, RPL28, SEC61A1,
ARHGEF12, RPS19, CTNND1, SCYL1, PDIA4, SLC39A7, RPL17, RPL27, ABCC3, GPX4, PLEKHB2, MLF2, ABCC2, GSTP1, AHCYL1, DNAJB2, RHOBTB2, RPS29, RPS12, COPE, SLC7A11, ADI1, RPS4X, RPS8, WBP2,
RPL37, RPL7, AURKAIP1, STARD7, ESRP1, SLC35B1, ERBB3, AGR2, SRP14, NADK, HSPA1A, AKR1C1, B4GALT1, LRRC8D, PGD, RPL39, BAZ2A, KRT7, NDUFV1, ARFGAP1, BSG, LGMN, NRDC, GPX2, CABYR,
RPL30, SMG5, CTSL, WNK1, MRPL24, TMEM59, AGRN, PDIA6, TPT1, NFE2L1, GDI1, LRRC75A, RPS24, CTDSP2, BUD31, CLDN4, PSAP, TOX4, PRDX1, GPX3, IARS1, SURF4, SEMA4C, HLA-A, CKS2,
PSMA7, RPS17, RECQL4, RPL19, EIF2AK1, SLC25A6, PSMB4, RPL9P8, RPL29, ETFA, SLC3A2, JUP, IFRD1, DIDO1, MAFG, RBCK1, H2AZ1, SARS1, LMAN2L, CBX5, RPS2, GPT2, TNRC18, ASPH, AAMP,
EPS8L2, RPS10, PDIA3, RPN2, TPI1, FASTK, RPL7A, PRPF6, TXN, EIF4EBP1, GRK2, GAA, COPA, NDUFB9, RPL23A, ATN1, AP2S1, LARP1, NIBAN1, GARS1, PRR13, RPS15, S100A10, ATP1A1, RPN1,
H4C15, PSAT1, SLC25A3, ABCB6, RPL5, TM9SF3, ANKRD11, FURIN, UQCRH, CDKN2A, RPL32, SEC61G, DNAJC5, CANX, AP2M1, KRT8, CCND1, CREG1, HUWE1, APRT, RBM4

Down-regulated or lower (497):
TC2N, HNRNPDL, RBM14, EZR, NOP56, DNMT1, WDR43, MTATP6P1, DIMT1, SQSTM1, EIF2A, ATF4, SRSF3, HCFC1, DDX39B, ZNF207, SRSF2, PVR, KHDRBS1, TACSTD2, RRM2, HSPE1, DDX18, TUBB4B, PPA1,
OTUD6B, EIF4A1, BIRC3, EIF4G1, PSPC1, RBMXL1, ANAPC1, GFM1, MCM7, CCDC86, DNAAF5, UMODL1, PPP1CC, ESPL1, WDR36, NOC2L, KRT18, PITPNB, GDF15, PBRM1, NUP93, AKAP12, AKAP1, AHCY, TUBA1C,
ATAD3B, HNRNPA1, NAMPT, VEGFA, SYNCRIP, EIF2S3, EIF3A, PARP1, TMC5, PABPC4, LARP4, MT-ND2, PPP5C, LANCL2, GALNT6, MAPRE1, MFN2, PRMT5, RRP9, SFN, INTS8, MT-ND3, AEN, HMGN2, GNAI3,
EIF4A2, RPL7L1, SMC3, HSP90AA1, GPRC5A, FUBP1, KPNB1, DDX21, RBM28, MT-ND6, CSE1L, CCT5, TAP2, HSPA8, RHOB, ADAR, NLN, UHRF1, TNC, PTP4A1, ANP32B, TNS3, DPH2, CDK6, RABGGTB,
PKN2, HNRNPF, NMD3, ZNFX1, GDI2, CD24, BCL3, PPIF, FHL2, NAA50, TUBB6, HSPD1, NFKB2, TNPO2, RIOX2, TMEM123, NCOA7, TOP2A, BCL7B, FABP5, PNRC2, TUBB3, RBM12, KRT80, CYP1B1,
GOT2, SFXN1, TMSB4X, TPM4, COIL, XPO5, TNIP1, UTP20, HNRNPC, SRSF1, PAK1IP1, PTMA, NFKBIA, PLK2, TPM3, DPYSL3, CCN1, AHCYL2, PWP2, PNP, BOP1, ABCF1, NOP2, ICAM1, RCC1,
NETO2, EBNA1BP2, MYBL2, HNRNPAB, VCP, SMC4, MCL1, H3-3B, URB1, NUCKS1, PTGFRN, NONO, EIF5, GALNT2, SLC25A5, CYP1A1, GTF3C2, CAD, TRIM25, GPATCH4, MRPL27, RRP15, TMEM106C, ANP32E, CHST15,
TCOF1, YWHAG, STEAP1, POLR1G, STAT1, TRAP1, DEK, VDR, IMPDH2, CCT6A, MT-ND5, SORD, TSR1, HOPX, GNL2, C11orf98, SLC29A1, NOL6, TOMM5, HNRNPD, NPM1, PRPF38B, PTDSS1, RANBP1, MT-ATP8,
POLR1A, TTLL12, SMARCD1, CYCS, DDX1, ISG20L2, SMAD3, WDR3, RBM39, JUN, NCAPH, PFKM, SOWAHC, POP1, CDK1, ALYREF, TRIM16L, NUCLEOLIN, PNPT1, MAT2A, BMS1, SRXN1, PCNA, DGKD, ABLIM1,
GRAMD1B, NME1-NME2, BTBD1, CCT2, PFAS, RP11-673C5, USP12, NAA15, MYBBP1A, SRM, OAS3, PGAM1, ABCF2, HNRNPA2B1, RAN, GTF2I, ALDH18A1, MYH9, LPCAT1, ECT2, IER3, RSL1D1, G3BP1, WDR77, IPO7,
PPRC1, NSUN2, PNN, AZIN1, EIF4G2, IL6, MRFAP1, U2AF2, VCL, CLDN1, SINHCAF, IVNS1ABP, SRRM2, HNRNPU, PPIL2, CAPRIN1, POLR1B, YWHAZ, PODXL2, CAPN8, HNRNPA3, DSP, STOM, STIP1, CCT8,
TUBA4A, TFRC, DDX5, MT-ND4L, NOP58, SSRP1, GPI, CLUH, MUC1, UBC, PUM3, HNRNPUL1, ARHGDIA, MYC, SEH1L, DHX9, RBM25, RRP12, TIMELESS, GCLM, STEAP3, FLNA, MYO1B, POGK, PRPF8,
TOMM70, LOC102724594, TARDBP, DNAH2, B2M, MCM4, EEF2, EIF4B, EFTUD2, GEMIN5, BZW1, SET, BCCIP, NAP1L1, PLAU, SRRT, MCRS1, ENDOD1, TUBB, ALDH1B1, KPNA2, TGFBI, EIF3B, PABPC1, CDV3,
POLE3, GCLC, RPE, AIF1L, NQO1, DPP9, NUP188, CXCL8, DLD, NMT1, ANP32A, CORO1C, PRRC2C, KIT, B4GALT5, PHB2, RIPK4, MTHFD1, IGF2BP3, DIAPH1, MT-CYB, FGFBP1, PA2G4, IPO4, VARS1,
LIF, JPT1, XPO1, IPO5, PCBP1, RPL22L1, PTBP1, CCND3, TMEM33, PUF60, DNTTIP2, RBM3, ANLN, DDX47, DDX46, CTPS1, ACTR3, PNO1, DDX39A, WDR1, LAMC2, SF3B3, LIMA1, AQP3, FIGNL1,
POLR3G, NRAS, RRP1B, HNRNPK, SMARCB1, ETS2, ILF3, NBN, MCM6, LAMB3, NAT10, DHX33, PSME3, HK2, NFE2L3, HNRNPR, HSP90AB1, LAMB1, GNL3, HEATR1, PES1, MCM3, SRSF10, TUBA1B, PTGES3,
MACC1, ARHGAP11A, ODC1, DNAJA1, STAT3, C19orf48P, FOSL1, MEST, DCTPP1, HMGB1, DDX10, ABCE1, SEMA4B, SRSF7, NDC1, CEACAM6, TMEM109, SLC2A1, PAICS, SNRPA, SLC35A4, DLAT, IL6ST, CNOT7, CYP24A1,
MT-CO3, TCERG1, TRA2B, SERPINB1, MRTO4, XRN2, EXOSC10, USP7, PDCD11, BAZ1A, F3, BZW2, SUMO3, NASP, NOP16, ERGIC1, TAF1D, TFAM, PFKP, DDX3X, MATR3, DKC1, CHORDC1, NOLC1, NUP205,
CCT3, MT-ATP6, VDAC1, SUPT16H, RBMX, PITRM1, IMP4, ZWILCH, SFPQ, MSN, MUC4, RIOK1, WWC1, PEG10, PUS7, CS, SERBP1, CNN3, MYOF, IARS2, KAT5, NOL11, LDHA, TFDP1, LRRC59,
SDC4, PSMD1, MT-ND4, TOP1, SNRPD1, YWHAQ, LRRC8B, ENO1, ZHX1, ACTB, PRRC2A, NOC3L, ALDH3A1, FERMT2, BANF1, FAM168B, SUMO2, AMD1, DHX15, PALLD, RAD23B, PSMD11

Gene list: PBS-1086 11-18 GSE65420
Study: GSE65420
